Organism: Homo sapiens
Source: Harmonizome dataset NIBR DRUG-seq U2OS MoA Box Gene Expression Profiles
Set type: drug perturbation
Association: gene-drug perturbation associations by differential expression of gene following drug perturbation
Measurement: gene expression by RNA-seq

Increased expression (18):
- APRT (adenine phosphoribosyltransferase)
- RPLP2 (ribosomal protein lateral stalk subunit P2)
- GSTP1 (glutathione S-transferase pi 1)
- UBA52 (ubiquitin A-52 residue ribosomal protein fusion product 1)
- CD59 (CD59 molecule (CD59 blood group))
- FAU (FAU ubiquitin like and ribosomal protein S30 fusion)
- AP2S1 (adaptor related protein complex 2 subunit sigma 1)
- PGP (phosphoglycolate phosphatase)
- MBOAT7 (membrane bound acylglycerophosphatidylinositol O-acyltransferase MBOAT7)
- OLFML3 (olfactomedin like 3)
- MICALL1 (MICAL like 1)
- C19orf33 (chromosome 19 open reading frame 33)
- APEH (acylaminoacyl-peptide hydrolase)
- TMEM258 (transmembrane protein 258)
- SEC61A1 (SEC61 translocon subunit alpha 1)
- HMGA1 (high mobility group AT-hook 1)
- ATOX1 (antioxidant 1 copper chaperone)
- TBCB (tubulin folding cofactor B)

Decreased expression (3):
RPL4, RPL11, VIM

Gene list: AB-96-JV50_1uM
Dose=1uM, Zafirlukast, Leukotriene CysLT1 (LTD4) Antagonists targeting CYSLTR1, CYSLTR2 (Novartis, 5717)
Link: https://pubchem.ncbi.nlm.nih.gov/compound/5717
